Gene list: Risperidone-22 mg/kg in CMC-Rat-Heart-3d
Species: Rattus norvegicus
Database: Enrichr library DrugMatrix
Set type: genes differentially expressed in rat or human cells and tissues after a compound
Resource: https://ntp.niehs.nih.gov/drugmatrix/

Up-regulated or higher (311):
Got2, Fh, Arl8b, Actr10, Trnt1, Ypel3, Cr1l, Lamtor2, Afg3l2, Mrpl45, Gtf2h5, Phospho1, LOC100910558, Ndufb5, Gbe1, Hspb6, Marchf6, Ctsf, Mrps23, Pitrm1, Cstb, Ndufa5, Dhrs11, Pxmp2, Cops4,
Psma4, Stard7, Acsl1, LOC690109, Nploc4, Ptpn11, Pcbp1, Tmem82, Txlnb, Chpt1, Dgat2, Fbxw5, Tmcc2, Clic5, Arl2bp, Golga7, Rgs5, Ndufaf8, Ankrd10, Rpl32, Atp5f1a, Msrb1, Mcee, Snx3, Bhlhe41,
Atp6v0b, Mrps14, Per1, Cox14, Atp5po, Scoc, Ngdn, Wbp2, Apoo, Ndufa3, Pacc1, Hadhb, Cox5a, Pdk1, Acss2, Rps10, Kmt2b, Psmc1, Psmb4, Habp4, Cdk19, Pik3ip1, Hbs1l, Doc2g, Fam162a,
Echs1, Ptgr2, Nudt3, Depp1, Ldhb, Bckdk, Rnf114, Anapc11, Gyg1, Ltbp4, Sparc, Ndufs7, Arid2, Phb2, Tmem256, Slc25a3, Nme2, Sdcbp, Cd74, Mrpl42, Mtx2, Bckdhb, Ccdc28a, Acat1, Suclg1,
Ndufs2, Coa5, Rpl29, Spink8, Sirt5, Trak1, Cidea, Selenop, Nap1l4, Cipc, Hypk, Galnt2, Atp1b1, Napa, Micos10, Igfbp6, Rpl6, Coq7, Eif4e, Fam120a, Dgat1, Coq10a, Aldh6a1, Mrpl16, Acta1,
Sub1, Prkar1a, Tmem14c, Tpm1, Tcea3, Utp3, Vdac2, Rab5if, Fundc1, Glul, Inpp5a, Decr1, Pde4dip, Ndufs6, Fam76a, Nek9, Cpt1a, Mrpl53, Trap1, Tmem147, Dusp11, Trim72, Cycs, Tpt1, Fth1,
Mrpl28, Retsat, Ybx1, Fmc1, Acadl, Mrps9, LOC100125365, Dsp, Rnf7, Bag3, Hibadh, Mcrip2, Rock2, Atp5pb, Coq3, Ccdc141, Rps17, Mrps30, Ciao2a, Park7, Ccni, Mybpc3, Klf15, Coq9, Akap17a,
Scp2, Pnpla2, Mylk3, Trak2, Rps11, Larp4b, Cops2, Jade1, Rgs12, Gpcpd1, Carhsp1, Cyp51, Mrpl3, Cs, Rere, Kdelr1, Cpt2, Tnni3, Ttc1, Uqcrc2, Sdhb, Bag1, Mrps18b, Mrps28, Nptn,
Prph, Samm50, Timm23, Mrps7, Ppif, Plpp7, Mrpl32, Psme4, Gpihbp1, Rps19, Ndufb7, Hmgn1, Adam10, Psmb7, Fabp4, Cox10, Lgals1, Cox8b, Immt, Pecr, Dram2, Wdr18, Rps3a, Lamtor1, Ptgds,
Cic, Cul3, Phldb1, Pmp22, Ltap1, Cdc5l, Chchd3, Apoe, Mrpl43, Pdp1, Bzw2, Ptpn3, Hspb7, Rps20, Mdh2, Herpud1, Cdv3l1, Hprt1, Fam111a, Cox7b, Cd63, Prdx2, Nrep, Ivns1abp, Sesn1,
Sypl1, Rnase4, Acot13, Cxxc5, Ndufb10, Furin, Tceal8, Mpc1, Dnpep, Ptp4a3, Ankmy2, Snx33, Rapgef5, Sparcl1, Rps5, Ppp2ca, Xpo1, Mrpl41, Dock9, Acadm, Tsc22d3, Ciapin1, Slc25a20, Pln, Bud31,
Bola3, Klc1, Hddc3, Mrps35, Tm9sf2, Nr1d2, Lrpprc, Fhl1, Psma2, Luc7l2, RGD1565889, Wdr83os, Rhot1, Ldha, Mat2b, Idh3g, Usp2, Bpnt1, Atp5f1d, Mrpl30, Eef1b2, Rbbp7, Ramp2, Dnaja2, Rnf10,
Esd, Ndufv2, Hadh, Tbca, Psme1, Ciao2b, Uqcc2, Etfb, Ctnnal1, Rps8, C1qbp

Down-regulated or lower (289):
Acaa2, Acads, Ackr3, Acsl3, Actn2, Acyp1, Auh, Akr1a1, Alas1, Alpk3, Anxa5, Aoc3, Arf5, Armcx3, Atad1, Atp2b1, Atp5mc1, Atp5mc2, Atp5mc3, Babam1, Bmal1, Bmpr1a, Bpgm, Brox, Bsg,
Btg2, C17h6orf62-ps1, C1h19orf12, Calm2, Calm3, Casq1, Casq2, Cav1, Cavin2, Cavin3, Cbx5, Ccdc47, Ccdc59, Ccn2, Ccng1, Cd36, Cd48, Cdipt, Cdkn1a, Cenatac, Churc1, Cisd1, Ckm, Clic2, Clpx,
Clu, Col4a5, Col5a3, Coprs, Cox18, Cse1l, Csrp1, Ctbp1, Dab2ip, Dars1, Ddc, Ddit4l, Ddx6, Dennd5a, Dhdds, Dkk3, Dlc1, Dot1l, Dstn, Dus1l, Dusp3, Dusp7, Dync1i2, Dynll1, Dyrk2,
Egln1, Ehd2, Eln, Etf1, Etnk1, Ets1, Eva1b, Fem1b, Fgl2, Fhl2, Fkbp1a, Flna, G0s2, G3bp2, Gclm, Gdi2, Gfm1, Ghdc, Gja1, Glod5, Gpr21, Gsta2, Guk1, Gypc, Hacd1,
Hand1, Hltf, Hmga2, Hnrnpa1, Hnrnpm, Hopx, Hspa5, Hspb8, Ibsp, Idh3a, Igfbp3, Igfbp5, Ino80c, Iqsec2, Irf2bpl, Itga7, Itm2c, Ivd, Kank1, Kiaa1191, Ldaf1, Ldhal1, Lgals3bp, Lmcd1, LOC100910973,
LOC120101643, LOC682217, Loxl1, Lrrfip2, Lzts2, Macrod1, Manbal, Map4k3, Mbd3, Med25, Mgp, Miga2, Mims1, Mrfap1, Mrpl15, Mrpl21, Mrpl9, Mrps24, Mrps5, Mtus1, Mxd4, Myl3, Ndufa10l1, Ndufb11, Ndufb8,
Nedd4, Nedd8, Nexn, Nipsnap1, Nlgn2, Nnt, Nop53, Nptxr, Nrbp2, Pabir1, Palm2akap2, Papola, Papolb, Pdia3, Pdlim1, Pdlim4, Pef1, Penk, Perp, Pgam1, Pgk1, Pgm2, Pitpnb, Pklr, Pkp2,
Pla2g5, Plat, Plpp3, Pmm2, Pnrc1, Popdc2, Ppa1, Ppfibp1, Ppp1cb, Ppp1r18, Ppp1r3c, Prp2, Prr14, Psma5, Psmc2, Psme2, Ptpa, Pts, Puf60, Rab29, Rab3a, Rab6a, Rangrf, Rbpms, Rbpms2,
Rcan2, Rfc1, Rnf128, Rnpep, Rnps1, Rpl10, Rpl10a, Rpl12, Rpl23, Rpl39, Rps15, Rps6, Rrad, Rsl1d1, RT1-Da, Rtl8a, Rtn2, S100a16, S100a4, Scn7a, Sdf4, Sec11a, Selenow, Sert1, Sh3bgr,
Shisa5, Sike1, Slc16a1, Slc25a4, Slc35f5, Slc38a2, Slc4a3, Sln, Slpi, Smad4, Smad5, Smim7, Smpd1, Snrnp27, Snx5, Sod2, Sorbs2, Spag9, Srsf5, St3gal5, Stmn1, Stmp1, Swi5, Tacr1, Tagln2,
Tcp1, Tfrc, Tgm2, Timm21, Timm8a1, Tmed10, Tmed7, Tmem43, Tmpo, Tnfrsf12a, Tns1, Top1, Tpm2, Tpm4, Tppp3, Tprg1l, Trappc1, Trim2, Trim28, Tsc22d1, Tspan3, Tuba1b, Tubb4b, Txn1, Txnip,
Ubl4a, Ucp2, Use1, Vdac3, Vegfb, Vim, Vkorc1, Vnn1, Wsb2, Xirp1, Yju2b, Zeb1, Zfp36l1, Znrf1
